# AA-58-JC44_1uM

Organism: Homo sapiens
Source: Harmonizome dataset NIBR DRUG-seq U2OS MoA Box Gene Expression Profiles
Set type: drug perturbation
Association: gene-drug perturbation associations by differential expression of gene following drug perturbation
Measurement: gene expression by RNA-seq

Dose=1uM, Moxilubant, Leukotriene BLT (LTB4) Antagonists targeting LTB4R, LTB4R2 (Novartis, 9955657)

Increased expression (47):
- APRT (adenine phosphoribosyltransferase)
- ELOB (elongin B)
- RPL28 (ribosomal protein L28)
- RNASEH2C (ribonuclease H2 subunit C)
- BLVRB (biliverdin reductase B)
- CDC20 (cell division cycle 20)
- HSPB1 (heat shock protein family B (small) member 1)
- SERP1 (stress associated endoplasmic reticulum protein 1)
- RPL31 (ribosomal protein L31)
- GPS1 (G protein pathway suppressor 1)
- C19orf33 (chromosome 19 open reading frame 33)
- RPL37 (ribosomal protein L37)
- TIMM44 (translocase of inner mitochondrial membrane 44)
- RPL19 (ribosomal protein L19)
- RPL36 (ribosomal protein L36)
- GAPDH (glyceraldehyde-3-phosphate dehydrogenase)
- PPDPF (pancreatic progenitor cell differentiation and proliferation factor)
- TMA7 (translation machinery associated 7 homolog)
- NDUFB7 (NADH:ubiquinone oxidoreductase subunit B7)
- RPS15 (ribosomal protein S15)
- RPS5 (ribosomal protein S5)
- PSMC3 (proteasome 26S subunit, ATPase 3)
- COX6A1 (cytochrome c oxidase subunit 6A1)
- SSR4 (signal sequence receptor subunit 4)
- MRPL13 (mitochondrial ribosomal protein L13)
- NDUFB11 (NADH:ubiquinone oxidoreductase subunit B11)
- GUK1 (guanylate kinase 1)
- TUBB4B (tubulin beta 4B class IVb)
- NDUFA3 (NADH:ubiquinone oxidoreductase subunit A3)
- RPL35 (ribosomal protein L35)
- FAU (FAU ubiquitin like and ribosomal protein S30 fusion)
- ZSWIM5 (zinc finger SWIM-type containing 5)
- MZT2A (mitotic spindle organizing protein 2A)
- RPL8 (ribosomal protein L8)
- ATP5MF (ATP synthase membrane subunit f)
- SNRPD2 (small nuclear ribonucleoprotein D2 polypeptide)
- RAET1L (retinoic acid early transcript 1L)
- EIF3G (eukaryotic translation initiation factor 3 subunit G)
- MTA3 (metastasis associated 1 family member 3)
- TMEM258 (transmembrane protein 258)
- EIF3I (eukaryotic translation initiation factor 3 subunit I)
- S100A9 (S100 calcium binding protein A9)
- M6PR (mannose-6-phosphate receptor, cation dependent)
- RNF181 (ring finger protein 181)
- RPL18A (ribosomal protein L18a)
- ADRM1 (ADRM1 26S proteasome ubiquitin receptor)
- RPS19 (ribosomal protein S19)

Decreased expression (15):
HBEGF, UBN1, ABCF1, ARHGAP11A, EFR3A, RAI1, CCNB1IP1, COPA, DHRS2, ZWILCH, MIS18A, AFF4, DKK3, DPH5, MPHOSPH6

Link: https://pubchem.ncbi.nlm.nih.gov/compound/9955657
